Organism: Homo sapiens
Source: Harmonizome dataset LINCS L1000 CMAP Chemical Perturbation Consensus Signatures
Set type: small molecule perturbation
Association: gene-small molecule associations by differential expression of gene following small molecule perturbation
Measurement: gene expression by L1000 assay

Increased expression (197):
MAN2A2, KCNH6, ELF2, DYNC1LI2, TRIM44, FAM168A, ACAD8, SOCS6, RAP2B, TTC28, CDK13, NFS1, RPA1, XPOT, POLD3, WDR59, SRPK1, TMEM109, GLRB, RNF4, RNPS1, DNTTIP2, MRAP, AUTS2, TRIB2,
HS3ST3A1, PCDH17, ARG2, DIAPH3, KLHL20, ZWINT, LBH, STS, BTN3A1, DLGAP5, MFSD1, ST8SIA3, STAG2, PTP4A2, BTN3A2, AKAP10, CST4, CYP39A1, ZFYVE26, KCNB2, S100PBP, PDZRN4, SMIM7, AOAH, DYRK2,
CD46, HS3ST3B1, MAP4K3, ZEB2, GALNT1, UPK1A, TMEM50A, TBC1D12, KAT2B, CCDC25, C9orf78, KMT5B, CTBS, SF3A3, UPK3A, RPAP3, BTN3A3, KCTD3, PIGG, NUP107, PTPN12, PTPRD, ARHGEF12, LONP2, TRIT1,
ADGRL2, CISD1, CX3CR1, PPP1R8, SRPRA, SPRY1, ADD1, RBM48, MAP9, P2RY13, ANKS1A, BMP2K, PHF20, LPIN2, ITGAM, ECT2, GIMAP4, ZNHIT6, CYP2B6, NOTCH2NLA, PGAP3, TGOLN2, RHOQ, SECISBP2, ABCC10,
ZMYM4, APPBP2, DPAGT1, FAM8A1, CREBBP, DUSP6, ENTPD4, NID2, DUSP7, PI4KB, PICALM, ELF4, GSPT2, MEAF6, THUMPD1, FBXL4, LRAT, CSAD, KERA, FOLH1B, SPTA1, PKN2, CPEB3, ARID4A, MAGEF1,
TNFSF13B, TXLNA, MSANTD2, SP2, NINJ2, SGMS1, NCKAP1, ATXN7, FUBP3, PTPRC, YES1, MANSC1, GABRB3, RASSF9, CTSL, GZMA, PIK3C3, USP32P2, AIRIM, PPM1B, JARID2, DDX5, ZCCHC8, OPA1, RACGAP1,
PTGDR, NCAPD3, RBL2, FYN, PIGK, MBNL1, ZMYM2, GALC, SECISBP2L, ACADSB, SETD6, DPF2, CHMP3, AGA, CDH1, GCLC, TRIM8, MOG, IQCB1, CCDC186, FBXO5, TEAD1, CSN2, SPATA2, NAE1,
SLITRK3, GSAP, ERLIN2, RPRD2, COPZ1, CBX7, SNAPC5, ATMIN, SEMG2, GZMK, PTPN22, E2F3, SMC5, ARIH2, FNBP4, SEMA3A, MAF, NMBR, SRSF5, HAS2, ZZZ3, BTC

Decreased expression (340):
MRPL12 GNAI2 NTSR1 GPS1 GFUS ABCD1 ARHGDIA ILK TMED9 ADRA2B RAC3 CREB3 SERPINA3 SIRT6 KDELR1 POLD1 BAK1 AAMP ISOC2 FASN NEBL MYBL2 MYCNOS ETHE1 AAAS
CYTH2 PRMT1 MYBPC3 PEX16 COX6A2 PKMYT1 PPP5C MAPT ABCB8 HRAS CIB2 CLCN2 TM4SF5 NFKBIB CLTB RAPGEF1 POLR2E PAFAH1B3 DCXR EDN2 ECH1 UBE2M MBD3 WDR62 MRPL23
PRDM12 RPS6KA4 SYMPK TOLLIP ZC3H3 PMVK RRP9 CDHR5 S100A14 ID3 EDC3 BAD POLM BET1L COPE EFNA3 MGAT4B LIG1 SAMD4B IL22RA1 PPP1R13L THRAP3 BCAS4 TOM1L2 VAMP5
GFI1 CASZ1 TMEM259 P4HB POMC PLD2 RRP1 P2RX2 CLPTM1 CDC37 TCOF1 GJA8 MGAT1 GRK2 RHOD ELP5 NRBP1 POLDIP2 CSK DOK3 LAMTOR2 POP1 ATAD3A LMAN2 GAMT
RPS9 CBX8 TMEM160 MXD3 TPSG1 UGT2B28 MRPS12 MAGEB2 TOMM40 ARMC7 AHCY DOC2B MRAS BARX2 FGF21 B4GALT7 CDT1 ZNF428 ADISSP VAV2 EEF1A2 PPP2R1A FKBP5 ARF5 NCAPH2
AP1B1 ERCC2 ALS2CL SLC25A10 ZFTRAF1 KIF25 PIP5K1A OGDH SIVA1 PPP6R1 ATP5F1D ABR TOP6BL SNCB PTOV1 HNF1A SPPL2B TRABD FHL1 CNTFR BSG PYY DDX31 GH1 PCYT2
PRRG2 NOC4L GNB2 TAOK2 COL17A1 GUK1 TWF2 RGCC LMF2 PADI1 MAP3K10 PIDD1 CENPX AGPAT2 COL9A3 EHMT1 UBE2S ILKAP EPN1 KLF6 BOP1 KLK15 PSAP RFX2 RPS6KB2
CNOT3 SIRT7 MT3 STAT2 SLC5A5 ACOT7 PTGES2 FABP5 BFSP1 NSMF U2AF1 RCC1 SLC25A22 DNM2 SLC35C1 H2AC14 TOMM22 CALM3 RAB40C CALB2 BCL7C TRAF4 HMGA1 FDXR PKD2L1
EPS8L2 FSTL3 PSPN SCARB1 ARHGEF1 TP73 PTMS HDAC11 SDK2 ZNF821 EPB41L4A GATM HSPBP1 ANGPTL8 STX10 TPRA1 TSPAN1 SLURP1 PLEKHG6 ZFPL1 PPP6R2 PML ANG AP4M1 COASY
EIF5A NOS3 RETSAT SLC22A14 POLR2I NOP14-AS1 BAIAP3 GTF2H4 CDKN1A VAPB B3GNT3 EPS8L3 EPHB1 LINC03124 TGFB1 POU2F2 SNX17 SMU1 SERPINI2 H1-2 FANCC CBLC CARS1 ABCF3 GRM2
DHRS9 FRMD4A WNT7A EFNB1 NUTF2 GPX4 ACVRL1 KRT83 MAPKAP1 VRK3 KDM4B CACNB3 ARMC6 FSHB MRPS18A HNRNPL SMG9 PYCR3 PDAP1 GADD45GIP1 SOSTDC1 C1orf35 GFER BAX FLNA
NDRG4 SGTA NAPA ZNF219 SNN ST6GALNAC4 OVOL1 LYL1 YBX3 PYGB ETFB FZR1 SZRD1 IL10RB L1CAM CACNA1E FBXL6 SH3BP2 PDE6G EPHB4 SIT1 FUT3 PVR TPSD1 SUPT6H
CIRBP B2M NINJ1 HIF3A MOSPD3 PHF7 ADAMTS13 ZNF324 MTA2 HSPB1 RHOG HNRNPUL2 CDX1 MARK2 CLDN15 POLR2J GFOD2 PRPF31 SSNA1 DIPK2B WDR55 IGFBP2 ANXA6 RANGAP1 ENTPD6
MAS1 RUVBL2 GRIK5 FLNB PXMP2 GJA3 RAB4B RAB5C PSMD8 ERF COQ4 ZNF79 OR7C2 SLC9A3 MMP15

Gene set: BRD-K46458719
